Silenced gene: FGFR1OP2
Species: Homo sapiens
Database: CM4AI KOLF21J CRISPRi Gene Perturbation Atlas, Harmonizome

Up-regulated genes (283):
ABCB1, ACADL, ACSL5, ADAM29, ADCY4, ADRA1A, AKNAD1, ALKAL1, ALPK2, ANKRD33, ANPEP, ANXA5, ANXA9, ARHGEF38, ARL5C, ART1, ASB17, ASGR2, ASIC3, BAAT, BAHCC1, BHLHA9, BHLHE40, C10orf53, C1orf167,
C1QTNF7, C2CD4B, CA9, CAB39L, CAGE1, CCDC170, CCL26, CCN5, CCR9, CD177, CD34, CDK13, CDSN, CEP295NL, CFAP100, CHI3L1, CHN1, CHRDL2, CITED2, CNGB1, COLGALT2, CPVL, CRIP2, CRYGN, CSGALNACT1,
CSMD1, CT55, CTF1, CTRB2, CTSF, CTSO, CXCL1, DAO, DBH, DBX2, DCPS, DDTL, DDX25, DEFB107B, DGAT2, DHRS2, DKKL1, DLC1, DMRTA1, DNAJC15, DND1, DNLZ, DPM3, ECT2, EDAR,
EFCAB3, EFNA1, EGR2, ELAVL4, ELOA2, ENPP3, EPHA5, ETV2, FAM110D, FAM186A, FATE1, FETUB, FGL2, FIMP1, FLACC1, FLRT2, FNDC3A, FRK, FSCN3, FSHR, FUT9, GABRA2, GAGE10, GATA1, GLYATL1B,
GOLGA8R, GP6, GPR162, GRAPL, GREM1, GRIN1, GRM5, GUCY2F, H2BC10, H2BW2, H4C12, HDAC4, HEPACAM, HIKESHI, HPGD, HSD17B1, HSPB6, IGDCC3, IL17C, IL5RA, ILDR2, INHA, INMT, INSYN2B, INTS9,
IRF2, ITGAM, ITGB4, JPH2, KAT7, KCNH6, KLF9, KLK2, KRT17, LIPH, LMX1B, LOC122539214, LOXHD1, LRRC38, LRRC70, LRRC73, LTBR, LTF, MAPK15, MBLAC1, MEIS1, MIB2, MMAA, MRPS5, MSC,
MSR1, MUC20, MUS81, MXRA5, MXRA8, NDUFA10, NDUFS2, NELL2, NOTCH2NLB, NPIPB7, NPSR1, NR1D1, NWD2, NXPE1, NXPH4, OAZ3, OBI1, OCSTAMP, OR4D1, OR5AU1, OTUD1, OXGR1, PARVG, PBX4, PCDHAC1,
PCDHB11, PCDHB14, PCDHB7, PCDHGA5, PCDHGA9, PF4, PIK3CD, PLB1, PLP2, PMP2, PNMA6F, PON1, PON3, POTEI, POU2F3, PPP1R12A, PRDM12, PRDM6, PRKG2, PRSS27, PRTN3, PTGER3, PTP4A1, PYY, RAB11FIP4,
RAB17, RAB27B, RAB40A, RASD1, RASL11A, RASSF5, RBM24, REN, RFX3, RIPK4, RNASEL, RNF128, RP1L1, RSPH4A, SAMD7, SC5D, SCPEP1, SCRIB, SCUBE2, SDR16C5, SDR9C7, SEMA3G, SEMA6D, SERPINA10, SEZ6L,
SH3BP5L, SLC12A5, SLC17A3, SLC39A4, SLC44A4, SLC9A2, SLCO1B1, SPACA9, SPDYE17, SPINK4, ST8SIA4, STARD6, STING1, SUN3, TBC1D4, TBX10, TBX15, TCL1B, TCN1, TDRD1, TEX38, TEX48, TFDP2, TLR7, TMEM132C,
TMEM150B, TMEM179, TMEM200A, TMEM253, TMEM272, TMEM273, TMEM71, TMPRSS11D, TP53INP2, TP63, TPPP, TRAF3IP3, TRPC5, TRPV2, TSSK3, TTC16, TXNRD1, UBAP1, UBE2L5, UBE2M, UCP3, UNC13C, UPK3B, UTS2, WDR64,
ZBTB8A, ZNF268, ZNF296, ZNF324, ZNF518A, ZNF563, ZNF630, ZSCAN16
